Set: Verapamil_KATO III
Species: Homo sapiens
Database: Harmonizome dataset Tahoe Therapeutics Tahoe 100M Perturbation Atlas
Description: Verapamil perturbation in KATO III cell line (Tahoe Therapeutics)
Set type: drug perturbation
Association: gene-drug perturbation associations by differential expression of gene following drug perturbation
Measurement: gene expression by RNA-seq

Increased expression (100):
- FGFR2 (fibroblast growth factor receptor 2)
- PTMA (prothymosin alpha)
- FAM13A (family with sequence similarity 13 member A)
- ARL6IP1 (ARL6 interacting reticulophagy regulator 1)
- ARHGAP32 (Rho GTPase activating protein 32)
- RPS3 (ribosomal protein S3)
- H1-0 (H1.0 linker histone)
- GARS1 (glycyl-tRNA synthetase 1)
- ERRFI1 (ERBB receptor feedback inhibitor 1)
- GOLGA4 (golgin A4)
- ESRP1 (epithelial splicing regulatory protein 1)
- P4HA1 (prolyl 4-hydroxylase subunit alpha 1)
- FNIP1 (folliculin interacting protein 1)
- KMT2C (lysine methyltransferase 2C)
- SETD5 (SET domain containing 5)
- KMT2E (lysine methyltransferase 2E (inactive))
- BCLAF1 (BCL2 associated transcription factor 1)
- ZCCHC7 (zinc finger CCHC-type containing 7)
- ENO1 (enolase 1)
- HKDC1 (hexokinase domain containing 1)
- P4HB (prolyl 4-hydroxylase subunit beta)
- DDIT4 (DNA damage inducible transcript 4)
- CDK19 (cyclin dependent kinase 19)
- HERPUD1 (homocysteine inducible ER protein with ubiquitin like domain 1)
- ANLN (anillin, actin binding protein)
- ATXN1 (ataxin 1)
- KDM3A (lysine demethylase 3A)
- TES (testin LIM domain protein)
- TCEA1 (transcription elongation factor A1)
- KDM6A (lysine demethylase 6A)
- AREG (amphiregulin)
- PAPOLA (poly(A) polymerase alpha)
- AP2B1 (adaptor related protein complex 2 subunit beta 1)
- SLCO1B3 (solute carrier organic anion transporter family member 1B3)
- EIF2A (eukaryotic translation initiation factor 2A)
- RPL37A (ribosomal protein L37a)
- ZFAND3 (zinc finger AN1-type containing 3)
- FNDC3B (fibronectin type III domain containing 3B)
- SRP54 (signal recognition particle 54)
- MXI1 (MAX interactor 1, dimerization protein)
- AGAP1 (ArfGAP with GTPase domain, ankyrin repeat and PH domain 1)
- MINDY2 (MINDY lysine 48 deubiquitinase 2)
- BNIP3L (BCL2 interacting protein 3 like)
- FTL (ferritin light chain)
- MBNL2 (muscleblind like splicing regulator 2)
- SEC31A (SEC31 homolog A, COPII component)
- PDIA6 (protein disulfide isomerase family A member 6)
- NCKAP1 (NCK associated protein 1)
- CTTN (cortactin)
- KDELR1 (KDEL endoplasmic reticulum protein retention receptor 1)
- ANKRD10 (ankyrin repeat domain 10)
- ESYT2 (extended synaptotagmin 2)
- PCBP2 (poly(rC) binding protein 2)
- ZMYM2 (zinc finger MYM-type containing 2)
- SLC25A36 (solute carrier family 25 member 36)
- OGA (O-GlcNAcase)
- BRD2 (bromodomain containing 2)
- DSPP (dentin sialophosphoprotein)
- PPP2R2A (protein phosphatase 2 regulatory subunit Balpha)
- PSMB1 (proteasome 20S subunit beta 1)
- PUM2 (pumilio RNA binding family member 2)
- TNKS (tankyrase)
- TM9SF3 (transmembrane 9 superfamily member 3)
- UBA6 (ubiquitin like modifier activating enzyme 6)
- TRIM2 (tripartite motif containing 2)
- ZNF706 (zinc finger protein 706)
- PPP1R15A (protein phosphatase 1 regulatory subunit 15A)
- EIF2S2 (eukaryotic translation initiation factor 2 subunit beta)
- HNRNPR (heterogeneous nuclear ribonucleoprotein R)
- PHC3 (polyhomeotic homolog 3)
- WSB1 (WD repeat and SOCS box containing 1)
- SF3B2 (splicing factor 3b subunit 2)
- RPS2 (ribosomal protein S2)
- MAP3K13 (mitogen-activated protein kinase kinase kinase 13)
- RPS12 (ribosomal protein S12)
- DSCAM (DS cell adhesion molecule)
- ZNF292 (zinc finger protein 292)
- ANXA1 (annexin A1)
- TNFRSF10B (TNF receptor superfamily member 10b)
- PICALM (phosphatidylinositol binding clathrin assembly protein)
- ATP2B1 (ATPase plasma membrane Ca2+ transporting 1)
- KLHL29 (kelch like family member 29)
- HYOU1 (hypoxia up-regulated 1)
- EPB41 (erythrocyte membrane protein band 4.1)
- RPS17 (ribosomal protein S17)
- TM9SF2 (transmembrane 9 superfamily member 2)
- NPSR1 (neuropeptide S receptor 1)
- MAML2 (mastermind like transcriptional coactivator 2)
- SRSF11 (serine and arginine rich splicing factor 11)
- UBR5 (ubiquitin protein ligase E3 component n-recognin 5)
- COG5 (component of oligomeric golgi complex 5)
- PPARG (peroxisome proliferator activated receptor gamma)
- FHIP1A (FHF complex subunit HOOK interacting protein 1A)
- PPP6R3 (protein phosphatase 6 regulatory subunit 3)
- ELP2 (elongator acetyltransferase complex subunit 2)
- PLEKHA2 (pleckstrin homology domain containing A2)
- SKIC3 (SKI3 subunit of superkiller complex)
- PREPL (prolyl endopeptidase like)
- CREBRF (CREB3 regulatory factor)
- PRAG1 (PEAK1 related, kinase-activating pseudokinase 1)

Decreased expression (100):
- LOC112694756 (uncharaterized LOC112694756)
- CTNNB1 (catenin beta 1)
- CEMIP (cell migration inducing hyaluronidase 1)
- GAPDH (glyceraldehyde-3-phosphate dehydrogenase)
- LMO7 (LIM domain 7)
- GMDS (GDP-mannose 4,6-dehydratase)
- RPL35A (ribosomal protein L35a)
- KRT8 (keratin 8)
- TPT1 (tumor protein, translationally-controlled 1)
- TMSB10 (thymosin beta 10)
- TMC5 (transmembrane channel like 5)
- FAT1 (FAT atypical cadherin 1)
- RNF213 (ring finger protein 213)
- RRBP1 (ribosome binding protein 1)
- AGR2 (anterior gradient 2, protein disulphide isomerase family member)
- TXNRD1 (thioredoxin reductase 1)
- RPL23 (ribosomal protein L23)
- PLSCR1 (phospholipid scramblase 1)
- RPS21 (ribosomal protein S21)
- GPX2 (glutathione peroxidase 2)
- KRT18 (keratin 18)
- CALR (calreticulin)
- SERPINB1 (serpin family B member 1)
- SCD (stearoyl-CoA desaturase)
- SPTBN1 (spectrin beta, non-erythrocytic 1)
- RPLP1 (ribosomal protein lateral stalk subunit P1)
- LOC102724023 (glutamine amidotransferase class 1 domain containing 3B)
- ACTN4 (actinin alpha 4)
- PDXDC1 (pyridoxal dependent decarboxylase domain containing 1)
- S100A6 (S100 calcium binding protein A6)
- PPDPF (pancreatic progenitor cell differentiation and proliferation factor)
- CDK6 (cyclin dependent kinase 6)
- TM4SF1 (transmembrane 4 L six family member 1)
- PRSS3 (serine protease 3)
- ATF7IP2 (activating transcription factor 7 interacting protein 2)
- EIF2AK2 (eukaryotic translation initiation factor 2 alpha kinase 2)
- TMEM45B (transmembrane protein 45B)
- RPL38 (ribosomal protein L38)
- RPS24 (ribosomal protein S24)
- STAT1 (signal transducer and activator of transcription 1)
- DDX5 (DEAD-box helicase 5)
- PARP4 (poly(ADP-ribose) polymerase family member 4)
- ADAM9 (ADAM metallopeptidase domain 9)
- RPS16 (ribosomal protein S16)
- SP100 (SP100 nuclear body protein)
- PABPC1 (poly(A) binding protein cytoplasmic 1)
- RPL39 (ribosomal protein L39)
- SLC7A11 (solute carrier family 7 member 11)
- HLA-C (major histocompatibility complex, class I, C)
- IFI27 (interferon alpha inducible protein 27)
- PARP14 (poly(ADP-ribose) polymerase family member 14)
- CD55 (CD55 molecule (Cromer blood group))
- MSI2 (musashi RNA binding protein 2)
- PLEC (plectin)
- S100A9 (S100 calcium binding protein A9)
- KRT19 (keratin 19)
- COBL (cordon-bleu WH2 repeat protein)
- HSP90AA1 (heat shock protein 90 alpha family class A member 1)
- GPRC5A (G protein-coupled receptor class C group 5 member A)
- IMMP2L (inner mitochondrial membrane peptidase subunit 2)
- TMEM123 (transmembrane protein 123)
- ATF5 (activating transcription factor 5)
- WWC1 (WW and C2 domain containing 1)
- YBX1 (Y-box binding protein 1)
- RPS20 (ribosomal protein S20)
- TBL1XR1 (TBL1X/Y related 1)
- CEACAM6 (CEA cell adhesion molecule 6)
- MX1 (MX dynamin like GTPase 1)
- TAPBP (TAP binding protein)
- ST14 (ST14 transmembrane serine protease matriptase)
- CBX3 (chromobox 3)
- ZBTB44 (zinc finger and BTB domain containing 44)
- HMGCS1 (3-hydroxy-3-methylglutaryl-CoA synthase 1)
- ASPH (aspartate beta-hydroxylase)
- BPTF (bromodomain PHD finger transcription factor)
- TMSB4X (thymosin beta 4 X-linked)
- EPCAM (epithelial cell adhesion molecule)
- PKM (pyruvate kinase M1/2)
- HSPA5 (heat shock protein family A (Hsp70) member 5)
- RNF43 (ring finger protein 43)
- MYO1E (myosin IE)
- MUC1 (mucin 1, cell surface associated)
- DDX60 (DExD/H-box helicase 60)
- SMAD3 (SMAD family member 3)
- EXT1 (exostosin glycosyltransferase 1)
- NCOA7 (nuclear receptor coactivator 7)
- RASEF (RAS and EF-hand domain containing)
- S100A10 (S100 calcium binding protein A10)
- INSIG1 (insulin induced gene 1)
- RPLP0 (ribosomal protein lateral stalk subunit P0)
- FASN (fatty acid synthase)
- POTEF (POTE ankyrin domain family member F)
- HNRNPD (heterogeneous nuclear ribonucleoprotein D)
- EGR1 (early growth response 1)
- TMTC2 (transmembrane O-mannosyltransferase targeting cadherins 2)
- SHB (SH2 domain containing adaptor protein B)
- EIF4A2 (eukaryotic translation initiation factor 4A2)
- HSP90B1 (heat shock protein 90 beta family member 1)
- UBASH3B (ubiquitin associated and SH3 domain containing B)
- EXOC4 (exocyst complex component 4)
